Organism: Mus musculus
Source: Enrichr library HDSigDB Mouse 2021
Set type: gene signatures collected for Huntington's disease research
Resource: https://www.hdinhd.org/

Genes (137):
- Ago2 (argonaute RISC catalytic subunit 2)
- Agpat3 (1-acylglycerol-3-phosphate O-acyltransferase 3)
- Akirin1 (akirin 1)
- Akt3 (Akt serine/threonine kinase 3)
- Ankrd11 (ankyrin repeat domain 11)
- Arb2a (ARB2 cotranscriptional regulator A)
- Arfgef3 (ARFGEF family member 3)
- Arhgap23 (Rho GTPase activating protein 23)
- Arhgap42 (Rho GTPase activating protein 42)
- Azi2 (5-azacytidine induced gene 2)
- Bace1 (beta-site APP cleaving enzyme 1)
- Bbx (bobby sox HMG box containing)
- Bmpr2 (bone morphogenetic protein receptor type 2)
- Cab39l (calcium binding protein 39-like)
- Cacul1 (CDK2 associated, cullin domain 1)
- Cadps (Ca2+-dependent secretion activator)
- Caln1 (calneuron 1)
- Cask (calcium/calmodulin dependent serine protein kinase)
- Casr (calcium-sensing receptor)
- Cbx5 (chromobox 5)
- Ccdc25 (coiled-coil domain containing 25)
- Ccdc50 (coiled-coil domain containing 50)
- Celf4 (CUGBP, Elav-like family member 4)
- Chchd2l2 (coiled-coil-helix-coiled-coil-helix domain containing 2 like 2)
- Clcn5 (chloride channel, voltage-sensitive 5)
- Cmtm4 (CKLF-like MARVEL transmembrane domain containing 4)
- Cpeb4 (cytoplasmic polyadenylation element binding protein 4)
- Dcun1d1 (defective in cullin neddylation 1 domain containing 1)
- Dennd11 (DENN domain containing 11)
- Dhx36 (DEAH-box helicase 36)
- Dis3l2 (DIS3 like 3'-5' exoribonuclease 2)
- Dnajb14 (DnaJ heat shock protein family (Hsp40) member B14)
- Dnajc27 (DnaJ heat shock protein family (Hsp40) member C27)
- Dubr (Dppa2 upstream binding RNA)
- Dync1h1 (dynein cytoplasmic 1 heavy chain 1)
- Epc1 (enhancer of polycomb homolog 1)
- Epg5 (ectopic P-granules 5 autophagy tethering factor)
- Evi5l (ecotropic viral integration site 5 like)
- Fam168b (family with sequence similarity 168, member B)
- Fam184b (family with sequence similarity 184, member B)
- Fbxo10 (F-box protein 10)
- Fbxo45 (F-box protein 45)
- Fgd4 (FYVE, RhoGEF and PH domain containing 4)
- Flt4 (FMS-like tyrosine kinase 4)
- Gabrb3 (GABRB3, gamma-aminobutyric acid type A receptor subunit beta 3)
- Galnt15 (polypeptide N-acetylgalactosaminyltransferase 15)
- Galnt2 (polypeptide N-acetylgalactosaminyltransferase 2)
- Gcc1 (golgi coiled coil 1)
- Ggt7 (gamma-glutamyltransferase 7)
- Gxylt2 (glucoside xylosyltransferase 2)
- Hacd3 (3-hydroxyacyl-CoA dehydratase 3)
- Herc2 (HECT and RLD domain containing E3 ubiquitin protein ligase 2)
- Hipk2 (homeodomain interacting protein kinase 2)
- Hnrnpu (heterogeneous nuclear ribonucleoprotein U)
- Hspa12b (heat shock protein family A (Hsp70) member 12B)
- Irf2bp2 (interferon regulatory factor 2 binding protein 2)
- Irgq (immunity-related GTPase family, Q)
- Jmjd1c (jumonji domain containing 1C)
- Kcnc2 (potassium voltage gated channel, Shaw-related subfamily, member 2)
- Kcnk9 (potassium channel, subfamily K, member 9)
- Klf12 (Kruppel-like transcription factor 12)
- Kmt2c (lysine (K)-specific methyltransferase 2C)
- Kmt2e (lysine (K)-specific methyltransferase 2E)
- Larp4 (La ribonucleoprotein 4)
- Larp4b (La ribonucleoprotein 4B)
- Lonrf2 (LON peptidase N-terminal domain and ring finger 2)
- Lzts2 (leucine zipper, putative tumor suppressor 2)
- Malat1 (metastasis associated lung adenocarcinoma transcript 1 (non-coding RNA))
- Med13 (mediator complex subunit 13)
- Mief1 (mitochondrial elongation factor 1)
- Mims2 (mitochondrial inner membrane scaffold 2)
- Mphosph8 (M-phase phosphoprotein 8)
- Mprip (myosin phosphatase Rho interacting protein)
- Mrpl30 (mitochondrial ribosomal protein L30)
- Mrps10 (mitochondrial ribosomal protein S10)
- Mtpap (mitochondrial poly(A) polymerase)
- Mycn (Mycn proto-oncogene, bHLH transcription factor)
- Myo5a (myosin VA)
- Ncs1 (neuronal calcium sensor 1)
- Nsd3 (nuclear receptor binding SET domain protein 3)
- Osbpl8 (oxysterol binding protein-like 8)
- Pik3c2a (phosphatidylinositol-4-phosphate 3-kinase catalytic subunit type 2 alpha)
- Plekha2 (pleckstrin homology domain containing A2)
- Pofut4 (protein O-fucosyltransferase 4)
- Pomgnt1 (protein O-linked mannose beta 1,2-N-acetylglucosaminyltransferase)
- Ppp1r9a (protein phosphatase 1, regulatory subunit 9A)
- Ppp1r9b (protein phosphatase 1, regulatory subunit 9B)
- Pptc7 (PTC7 protein phosphatase homolog)
- Ptprb (protein tyrosine phosphatase receptor type B)
- Purb (purine rich element binding protein B)
- Qtman (queuosine-tRNA mannosyltransferase)
- Rbm33 (RNA binding motif protein 33)
- Rbm48 (RNA binding motif protein 48)
- Rbsn (rabenosyn, RAB effector)
- Repin1 (replication initiator 1)
- Rexo2 (RNA exonuclease 2)
- Rimkla (ribosomal modification protein rimK-like family member A)
- Rsf1 (remodeling and spacing factor 1)
- Sav1 (salvador family WW domain containing 1)
- Scn8a (sodium channel, voltage-gated, type VIII, alpha)
- Sdccag8 (serologically defined colon cancer antigen 8)
- Secisbp2 (SECIS binding protein 2)
- Septin11 (septin 11)
- Sestd1 (SEC14 and spectrin domains 1)
- Sez6 (seizure related gene 6)
- Sfxn5 (sideroflexin 5)
- Slain2 (SLAIN motif family, member 2)
- Slc11a2 (solute carrier family 11 (proton-coupled divalent metal ion transporters), member 2)
- Slc15a4 (solute carrier family 15, member 4)
- Slc7a14 (solute carrier family 7 (cationic amino acid transporter, y+ system), member 14)
- Smoc1 (SPARC related modular calcium binding 1)
- Sntg1 (syntrophin, gamma 1)
- Snx9 (sorting nexin 9)
- Strbp (spermatid perinuclear RNA binding protein)
- Syt7 (synaptotagmin VII)
- Taok1 (TAO kinase 1)
- Tespa1 (thymocyte expressed, positive selection associated 1)
- Tfam (transcription factor A, mitochondrial)
- Thumpd3 (THUMP domain containing 3)
- Tmed4 (transmembrane p24 trafficking protein 4)
- Tmem25 (transmembrane protein 25)
- Tmod3 (tropomodulin 3)
- Tmtc1 (transmembrane and tetratricopeptide repeat containing 1)
- Tnrc6b (trinucleotide repeat containing 6b)
- Ttbk2 (tau tubulin kinase 2)
- Ttll11 (tubulin tyrosine ligase-like family, member 11)
- Ube2h (ubiquitin-conjugating enzyme E2H)
- Uhmk1 (U2AF homology motif (UHM) kinase 1)
- Usp32 (ubiquitin specific peptidase 32)
- Usp47 (ubiquitin specific peptidase 47)
- Usp51 (ubiquitin specific protease 51)
- Utp23 (UTP23 small subunit processome component)
- Vipas39 (VPS33B interacting protein, apical-basolateral polarity regulator, spe-39 homolog)
- Vps13b (vacuolar protein sorting 13B)
- Wdfy1 (WD repeat and FYVE domain containing 1)
- Zdhhc9 (zinc finger, DHHC domain containing 9)
- Zyg11b (zyg-ll family member B, cell cycle regulator)

Gene list: Genes Down-Regulated In HD Grade 3 Markers In Human Frontal Lobe BA4 (HG-U133B) GSE3790
Study: GSE3790
